AE-28-IQ88_10uM
Homo sapiens, Harmonizome dataset NIBR DRUG-seq U2OS MoA Box Gene Expression Profiles

Dose=10uM, Lificiguat, Apoptosis Inhibitors;Angiogenesis Inhibitors;Hypoxia Inducible Factor 1-alpha (HIF-1alpha) Inhibitors;Guanylate Cyclase Activators targeting GUCY1B2, GUCY1A2, GUCY1A1, GUCY1B1, STAT2 (Novartis, 5712)

Link: https://pubchem.ncbi.nlm.nih.gov/compound/5712
Set type: drug perturbation
Association: gene-drug perturbation associations by differential expression of gene following drug perturbation
Measurement: gene expression by RNA-seq

Increased expression (164):
EIF4EBP1 RPLP1 MT2A TIMP1 RPS21 RPS29 UPP1 TMSB10 COX5B RPL38 TGM2 RPS19 RPS15 MZT2A RPL18 RPLP2 RPL35 RPL35A KRT18 FAU LY6E MZT2B ZNF593 ROMO1 TSPO
POLR2L NME1 S100A6 RPL36 RPS10 RPS5 NDUFB9 SLC3A2 KIFC3 MUC12 COX6B1 PYCR1 GDF15 RPL27 BOLA2B UQCR11 S100A2 MT1E RPS27 RPL18A RPL37 GADD45GIP1 GPX1 GSTP1 ELOB
RPL28 S100A9 PHLDA2 TRIB3 CISD3 HMGA1 SDC4 NDUFV3 PDLIM4 RPS3 SSR4 CIB1 ZNRD2 RPL19 RPL32 PHB2 DNPH1 ETV4 UBA52 MFSD2B CCDC85B NDUFA3 SERF2 KRTAP2-3 TXNRD2
UBC EIF6 MRPL13 C11orf24 RPL41 ATF4 NHP2 RPL37A SNU13 FASTKD4 CCNI TOMM5 ATP5F1E RPP21 ATP5MF FDXR IMP4 NUDC TMEM109 MRPL41 SNRPD2 RPS19BP1 KRT17 ATOX1 MRPL52
C12orf57 PHPT1 SLC1A5 MRPL14 RPL31 COX6A1 RPL27A NME1-NME2 C19orf33 MTLN NPM3 UQCRQ GUK1 GPX4 RPS18 TIMM10 BOP1 SNRPB POLR2F EDF1 DMKN MEA1 RPS26 FAAP20 SSNA1
TRMU DNLZ TIMM17B UQCR10 LGALS1 PRDX5 SCAND1 TRMT61A RHOC YDJC UBL5 NAA10 MRTO4 RPS9 METTL26 POLR2I SLC16A14 BLVRB TMA7 TSTD1 PES1 UBB ADRM1 RPL29 MRPL12
PHGDH YIF1A RPS17 MRPL40 TPM2 RPL39 RSL24D1 SRMS CLIC1 TUFM FES RPLP0 SELENOW CENPB

Decreased expression (26):
DHRS2 MAGED1 TMSB4X TPM1 RBFOX2 CLPTM1L FSTL1 LRRC37B RXYLT1 ID1 CDKN3 KPNB1 BMP4 MAB21L4 CSDE1 MCM3 UBAP2 MYL6 NFKBIA SMAD7 SPG21 CXCL14 ARID1A ID3 DEPP1
DAG1
